Gene set: CPC003 PC3 6H-dactinomycin-10.0
Species: Homo sapiens
Database: Enrichr library LINCS L1000 Chem Pert
Set type: genes differentially expressed after treatment with a drug or compound
Resource: https://clue.io/

Up-regulated or higher (70):
- ACSF2 (acyl-CoA synthetase family member 2)
- AGER (advanced glycosylation end-product specific receptor)
- ALMS1 (ALMS1 centrosome and basal body associated protein)
- ANO3 (anoctamin 3)
- APOE (apolipoprotein E)
- ARHGAP19 (Rho GTPase activating protein 19)
- ASCL1 (achaete-scute family bHLH transcription factor 1)
- ATP8A2 (ATPase phospholipid transporting 8A2)
- BCLAF1 (BCL2 associated transcription factor 1)
- BMAL1 (basic helix-loop-helix ARNT like 1)
- CALD1 (caldesmon 1)
- CALU (calumenin)
- CAPN10 (calpain 10)
- CDH6 (cadherin 6)
- CHL1 (cell adhesion molecule L1 like)
- CIB2 (calcium and integrin binding family member 2)
- COLEC11 (collectin subfamily member 11)
- COX7C (cytochrome c oxidase subunit 7C)
- CPA2 (carboxypeptidase A2)
- CYP1A2 (cytochrome P450 family 1 subfamily A member 2)
- CYP2W1 (cytochrome P450 family 2 subfamily W member 1)
- DICER1 (dicer 1, ribonuclease III)
- DMD (dystrophin)
- DNAAF11 (dynein axonemal assembly factor 11)
- DOCK6 (dedicator of cytokinesis 6)
- DTX2 (deltex E3 ubiquitin ligase 2)
- E2F1 (E2F transcription factor 1)
- ERC2-IT1 (ERC2 intronic transcript 1)
- FRZB (frizzled related protein)
- GALNT1 (polypeptide N-acetylgalactosaminyltransferase 1)
- GLO1 (glyoxalase I)
- HSP90AA1 (heat shock protein 90 alpha family class A member 1)
- HSPA1L (heat shock protein family A (Hsp70) member 1 like)
- HSPB6 (heat shock protein family B (small) member 6)
- IDH2 (isocitrate dehydrogenase (NADP(+)) 2)
- IER3IP1 (immediate early response 3 interacting protein 1)
- IFNW1 (interferon omega 1)
- IL17RC (interleukin 17 receptor C)
- ITCH (itchy E3 ubiquitin protein ligase)
- ITGA8 (integrin subunit alpha 8)
- ITPKA (inositol-trisphosphate 3-kinase A)
- KCNA3 (potassium voltage-gated channel subfamily A member 3)
- KRT5 (keratin 5)
- LMF2 (lipase maturation factor 2)
- MEIS3P1 (Meis homeobox 3 pseudogene 1)
- MSX1 (msh homeobox 1)
- NABP2 (nucleic acid binding protein 2)
- NBR1 (NBR1 autophagy cargo receptor)
- NOS2 (nitric oxide synthase 2)
- NOTCH2 (notch receptor 2)
- NOX4 (NADPH oxidase 4)
- PPFIBP2 (PPFIB scaffold protein 2)
- PPIA (peptidylprolyl isomerase A)
- PPP1R10 (protein phosphatase 1 regulatory subunit 10)
- PRKCI (protein kinase C iota)
- PROM1 (prominin 1)
- PTBP2 (polypyrimidine tract binding protein 2)
- PTMA (prothymosin alpha)
- PURA (purine rich element binding protein A)
- RADX (RPA1 related single stranded DNA binding protein, X-linked)
- RETSAT (retinol saturase)
- RIPOR1 (RHO family interacting cell polarization regulator 1)
- SEC61B (SEC61 translocon subunit beta)
- SEPTIN6 (septin 6)
- TAF1D (TATA-box binding protein associated factor, RNA polymerase I subunit D)
- TG (thyroglobulin)
- TGFB2 (transforming growth factor beta 2)
- TLR5 (toll like receptor 5)
- WWC2 (WW and C2 domain containing 2)
- ZW10 (zw10 kinetochore protein)

Down-regulated or lower (137):
AASS, ABCA5, ABCA6, ABCF1, ACSBG1, ACTB, ADRA1A, AGRP, ALX3, AMACR, AMDHD2, ANGPTL2, ANKRA2, ANXA4, ANXA5, APEH, AQP1, ARF3, ARHGAP25, ARHGAP32, ARID5B, ARIH2, ARL4D, ARMC9, ARSD,
ASMTL-AS1, ATP2B3, ATP6AP2, ATRX, ATXN7L1, AURKA, BAZ2A, BBIP1, BCR, BHLHE40, BNIP3L, BSPRY, BTG3, CA4, CA5BP1, CAMK1G, CAPRIN1, CARMIL1, CASP3, CCHCR1, CCN2, CCND3, CCR9, CD163, CDC40,
CDKN2A, CDON, CEP68, CHIC2, CHPT1, CLDN7, CLU, COL8A1, COL9A2, COPS7A, CTF1, CTRL, CYLD, CYP27B1, DAXX, DCTD, DDX4, DHRS12, DHRS2, DHRS7, DICER1, DMAC2L, DNALI1, DOC2B, EED,
EGFR, EIF4G1, ELAC1, ELF5, ENSA, FAM149B1, FAM53C, FCAR, FCER1G, FKBPL, FLOT2, FOXC2, FTCD, GJB1, GNPDA1, GOSR1, HDAC6, HIF1AN, HROB, HSP90B1, HSPH1, IFNA2, IGHM, IL16, IQGAP1,
JADE2, JMJD6, JPT2, KAT6A, KIF14, KLHL21, LPGAT1, LSM14A, LYRM1, MAP2K5, MBNL1, MELK, MIA2, MTERF3, NNT, NOP16, NREP, PHGDH, PSMC6, PTPN6, RAB3GAP1, RASGRF1, RHOV, RXYLT1, S100A13,
SH3BP5, SKIC2, SLC25A14, SMNDC1, SPAG7, STAT5B, TCF20, TMCO1, TSPAN3, YJU2, ZNF586, ZSWIM1
